LTBP4
Homo sapiens, CM4AI KOLF21J CRISPRi Gene Perturbation Atlas, Harmonizome

Up-regulated genes (196):
CLEC20A, NLRP7, SPINK2, TDRD7, GJA10, ADGB, MTRES1, VCX3B, ZNF77, MINAR2, PGLYRP2, TAS2R5, ASB10, AAAS, POC1A, TMEM100, TFAP2A, ERVFRD-1, OR52A5, RFX8, ACO1, FAM3D, GDF3, TP53AIP1, LORICRIN,
CASQ2, TGM2, FOLR3, KCND2, MKRN3, ISLR, CSMD1, FGF21, TMPRSS12, HMSD, MYH7, SRGAP1, FNDC5, ARSI, PRUNE2, POSTN, RGS8, MLN, TSKS, RIIAD1, APOL3, KLRF2, THOC5, LRRC73, NEK10,
ITPRID1, PCDHA2, IL31RA, CRYBA4, COX4I2, MAGEF1, GLOD5, CLDN22, PSMC4, CFAP107, CNTNAP2, SMIM41, RASAL3, C1QL2, ITK, DEFB135, INSRR, PSG8, RALGAPA2, F2, FCER1G, NLRP14, ZMYND12, INKA2, C8orf89,
PNLIPRP1, RS1, CLCA2, PGR, CITED2, CERKL, MUC5B, DPH7, PAX6, GGT6, COL9A2, CPB1, SPRN, IDI2, GJA3, DBP, PAG1, GABRG3, NFILZ, ENTPD8, LYZL1, TMEM158, RNF149, GNAT3, SEC23A,
PGBDF, ANKRD34C, PRR35, ZNF835, RAB11FIP5, LAMP3, C11orf21, TEX19, APOB, PIWIL3, KCNJ16, EXOC3L1, PAX5, RNF151, ST6GALNAC1, STING1, PRPSAP2, TMC5, CCDC38, COL17A1, CTSS, MT1A, ENGASE, CLEC2A, TMEM176A,
PTP4A1, NKTR, SDC2, ZNF639, CCDC87, DEFB109B, RBP4, MRPL21, MARCHF10, SLC16A8, CYP26C1, LRRC32, RTN4RL1, SAMD7, SERPINB3, BDKRB1, UMODL1, KCNH5, CMTR2, NDUFA10, LYST, ATCAY, CSTA, STAC2, PRSS33,
MYBPC1, SLITRK1, PEX12, PRG2, EGR2, UVRAG, CHRNA1, SLC30A3, WSB1, EFCAB9, ZNF831, FAT1, RCC1, LUC7L, CLEC4D, LTB4R, NR1H4, ZSCAN21, SDC4, METTL9, RBBP8NL, RBMXL2, PCDHB9, TLDC2, UTS2,
SLC25A41, C7, ISOC1, PROZ, KLK2, KIF1A, ATG9B, DLL4, MAG, RAF1, RAB7B, GLRA1, OOSP4B, WDFY4, ACP4, SPDEF, DCTN4, AADACL4, PLA2G4D, CFAP45, XKR3
